# Valproxam

Organism: Homo sapiens
Source: Enrichr library LINCS L1000 Chem Pert Consensus Sigs
Set type: genes differentially expressed after treatment with a drug or compound
Resource: https://maayanlab.cloud/sigcom-lincs/#/Download

Up-regulated or higher (248):
ABCA3, ACOX1, ACSF2, ACSL1, ACSL3, AHNAK, AK4, ALCAM, ALDH3B2, ALOX5, ANOS1, ANP32A, ANXA3, AQP4, AQP9, ARHGAP29, ARHGDIB, ASRGL1, ATP6AP1, ATP9A, AZGP1, BAALC, BAD, BBOX1, BHLHE41,
BIRC5, C4BPA, CD151, CD164, CD59, CDA, CDC123, CDC42, CDC42EP4, CDH2, CEP55, CETN2, CHI3L1, CHI3L2, CHPT1, CIAO3, CKB, CLDN8, CLU, CMTM6, COBL, CP, CPM, CPS1, CRTC3,
CRYAB, CSRP1, CTSZ, CUX1, CYB5R2, CYFIP1, CYP4B1, DAPK1, DHCR24, DRAM1, DRC9, ECHDC3, EFNA1, EIF4G1, EIF5A, EMP3, ERBB2, EXPH5, EZR, FABP7, FAM107A, FBXO21, FERMT2, FGD6, FOLR1,
FSCN1, FTH1, GAB2, GABRP, GLUL, GNA11, GNPTAB, GPM6A, GPRC5A, GPRC5B, GRAMD1C, GSTP1, HACD3, HIPK3, HMG20B, HMGCS2, HOPX, HOXB2, HOXB6, HSD11B1, HSD17B6, ID4, IFT57, IGF2BP3, IGFBP2,
IMPA2, IQCK, IRAK1, ITGAV, ITPR2, ITPRID2, JADE3, JUP, KCNN4, KIF14, KIF1B, KIF20A, KLF6, KLHDC8A, KLK10, KLK11, KLK5, KLK6, KLK7, KLK8, KRT17, KRT18, KRT7, KTN1, LAMP3,
LIMCH1, LMO4, LRRC59, LRRFIP1, LTF, MACF1, MAGEB2, MALL, MAOB, MAP7, MARCO, MBOAT7, MCM2, MEN1, MET, MGLL, MRPL12, MSL2, MSLN, MSN, MYO5C, MYO6, MYOF, NAB1, NACC2,
NCK1, NDP, NEFH, NFIB, NFIC, NFKBIB, NHERF1, NINJ1, NINJ2, NKX2-1, NRIP3, NUP85, OLIG2, OLR1, PCK1, PCNA, PDE4B, PDGFC, PFKFB3, PFKP, PLAAT3, PLAAT4, PLK1, PMP2, PON2,
PON3, PRKCZ, PRPF31, PRSS21, PTTG1IP, PUF60, RAB31, RANBP2, RASSF2, RGCC, RPS4Y1, RRAS, RUFY3, SC5D, SCRG1, SDC4, SERP1, SERPINA3, SFTPA2, SFTPB, SFTPC, SFTPD, SH3TC1, SIRT3, SLC16A5,
SLC1A1, SLC1A3, SLC2A5, SLC4A4, SLCO1B3, SLPI, SMCO4, SNX10, SNX5, SORL1, SPAG1, SPARCL1, SPON1, SULT1C2, TALDO1, TBC1D9, TBX2, TCIM, TFDP2, TGM2, TM4SF1, TMCC1, TNFRSF12A, TOM1L1, TPD52,
TPD52L1, TPM1, TPM2, TRIM14, TRIM28, TRIP12, TRIP6, TTYH1, TUBB6, TYMS, UBE2C, UGT2B28, UPF2, VBP1, VNN1, VPS28, VTCN1, VWF, WFDC2, WNT5A, WWTR1, ZBED2, ZMYM2

Down-regulated or lower (246):
DLK1, UCHL3, AKAP12, ADGRL4, SERPINF1, SHC1, SHB, AP1S2, CD36, THBS1, DEFA5, C2CD5, SRPX, FKBP1B, STUB1, PLPPR4, CAST, CCNB1, FST, CXCL1, PPIB, BEX1, PIP4K2A, SLC38A2, DLC1,
OLFML3, MS4A6A, LY96, S100P, PPOX, PRDX2, LRRC17, MUC2, IL6, SV2B, NRCAM, FABP4, PDGFRL, TSPAN7, DCLK1, GZMK, PLP2, COL6A3, SRGN, CTSK, DIAPH2, JCHAIN, ASPN, ACAT2, PRKAR2B,
SYT1, TCEAL2, PCP4, CHAC1, RNF167, MFAP4, TPBG, GLT8D2, PLXNC1, PLN, MYO1D, MORC4, RAP2A, AKR1B10, JUNB, THBD, ECM1, FRZB, CEACAM5, FGF13, RGS4, PDE10A, GDF15, UQCRB, EXT1,
AMMECR1, TLR4, COL4A5, TMEM47, APOLD1, NAP1L2, COL14A1, DACH1, STC1, CALML3, PLXDC1, WASF1, CFD, SLC7A5, PCOLCE2, CHGB, GPM6B, REG1B, GULP1, CADM1, DIMT1, PLAGL1, RDH14, MUC5AC, GFPT2,
GEM, MOXD1, PRUNE2, TBPL1, PLPP1, S100A7, KRT6A, REG1A, PDZRN3, CCN3, LXN, GSTA4, ITM2B, JARID2, TSPAN13, SELENOP, GGH, AHSP, CCL11, FKBP11, LCK, CPE, GPC3, RNF144A, S100A13,
PCDH9, MTHFD2, ENPP1, G3BP1, GPRASP1, AQP3, PCSK1, EDNRB, SPON2, OAT, ACTG2, NR1D2, LDB2, ADAMTS1, PTGER4, SERPINI1, CXCL12, MSANTD2, RRS1, VAT1, KLRB1, ADAMTS5, REG3A, HMGN5, GPNMB,
LRIG1, PJA1, RGS5, PDE2A, COL21A1, PRSS3, CREB3L1, BID, LAMP5, PDGFD, SELE, S100A8, CXCL3, TERF1, LSP1, MAN1C1, CHRNA3, NRIP1, ARMCX1, OLFM4, GREM1, SNAI2, ADD2, C1QTNF3, PLAT,
TNC, DEFA6, ELOC, GPC4, DPT, TAX1BP3, GNAS, SERINC5, FCGBP, THBS2, VSNL1, ROBO1, SLC12A2, PRKCQ, LEF1, TAC1, PKIA, DNAJC12, CLGN, CD8A, ABL1, GPX2, EEF1E1, FHL1, PCYOX1L,
DCN, NDN, TFF3, RCAN2, PLVAP, TGFBI, ADH1B, ENPP2, CTSC, SCG2, LTBP1, RECK, OMD, MAF, ANK2, NEO1, MAB21L2, PLA2G2A, XBP1, TGFBR2, G0S2, ANXA5, INSM1, KRT5, LUM,
L1TD1, IGFBP5, HSPB6, CHGA, XPO7, CXCL14, MAN1A1, ASS1, SPINK1, TMEM70, PLAU, OGN, VCAM1, FGL2, MXRA8, RELN, LYZ, FABP5, SCG5, MBP, AGTR1
